# CPC019 A375 6H-BRD-K35024477-10.0

Organism: Homo sapiens
Source: Enrichr library LINCS L1000 Chem Pert
Set type: genes differentially expressed after treatment with a drug or compound
Resource: https://clue.io/

Up-regulated or higher (33):
- PRX (periaxin)
- ARFGAP1 (ARF GTPase activating protein 1)
- CD7 (CD7 molecule)
- DBH (dopamine beta-hydroxylase)
- ATXN10 (ataxin 10)
- LSM14A (LSM14A mRNA processing body assembly factor)
- HUS1 (HUS1 checkpoint clamp component)
- SLC27A3 (solute carrier family 27 member 3)
- LDLRAP1 (low density lipoprotein receptor adaptor protein 1)
- ABCA4 (ATP binding cassette subfamily A member 4)
- GYS1 (glycogen synthase 1)
- ATN1 (atrophin 1)
- ADAR (adenosine deaminase RNA specific)
- CNOT3 (CCR4-NOT transcription complex subunit 3)
- BAZ2B (bromodomain adjacent to zinc finger domain 2B)
- KRIT1 (KRIT1 ankyrin repeat containing)
- XK (X-linked Kx blood group antigen, Kell and VPS13A binding protein)
- KAT7 (lysine acetyltransferase 7)
- CAPRIN1 (cell cycle associated protein 1)
- ATP6V0E1 (ATPase H+ transporting V0 subunit e1)
- IGHM (immunoglobulin heavy constant mu)
- MNAT1 (MNAT1 component of CDK activating kinase)
- GHR (growth hormone receptor)
- AK2 (adenylate kinase 2)
- CLN5 (CLN5 lysosomal BMP synthase)
- CDK10 (cyclin dependent kinase 10)
- GRN (granulin precursor)
- HUNK (hormonally up-regulated Neu-associated kinase)
- KHDRBS3 (KH RNA binding domain containing, signal transduction associated 3)
- WASHC3 (WASH complex subunit 3)
- BCKDK (branched chain keto acid dehydrogenase kinase)
- PRY (PTPN13 like Y-linked)
- MARS1 (methionyl-tRNA synthetase 1)

Down-regulated or lower (19):
EAF2, ITGB5, ZNF821, KIAA0319L, AP1M2, IDE, ZNF91, CRIPT, ADGRE5, COMT, DUSP7, EYA2, IL21R, CAPZA2, IKBKE, PVR, CNOT6, ANK1, ERLIN1
